# KCNK1 RKO knockdown GSE68219

Organism: Homo sapiens
Source: Enrichr library RNA-Seq Disease Gene and Drug Signatures from GEO
Set type: genes differentially expressed between conditions of a GEO RNA-seq study
Resource: http://www.ncbi.nlm.nih.gov/geo/

Up-regulated or higher (495):
ABL1, ABL2, ACADVL, ACSL4, ACTB, ACTG1, ACTN1, ACTN4, ACTR3, ADAM15, ADAM9, ADD1, AGRN, AHNAK, AKT1, ALDH2, AMFR, ANGPTL4, ANKRD50, ANKRD52, ANLN, ANXA2, ANXA5, AP1S1, AP2B1,
APLP2, APMAP, APP, ARHGDIA, ASAH1, ASF1B, ATAD2, ATP1B3, ATP2A2, ATP2B4, ATP2C1, ATP6V0C, ATP6V0E1, ATP6V1B2, ATP6V1F, AURKB, B2M, BAK1, BICD2, BSG, C2CD2, CACNA2D1, CALD1, CALM3, CALR,
CALU, CANX, CAP1, CAPN1, CAPN15, CAPN2, CASP2, CAST, CAVIN1, CBLB, CBX1, CBX5, CBX6, CCN1, CCND2, CD151, CD164, CD274, CD276, CD44, CD63, CD68, CD81, CD9, CD99,
CDC6, CDCA4, CDCA5, CDK17, CDK4, CDS2, CELF1, CENPB, CENPF, CEP250, CIC, CIZ1, CLCN7, CLIC1, CLIC4, CLIP1, CLTA, CLTB, CNN2, CNN3, CNOT1, CNP, COLGALT1, CORO1B, CORO1C,
CPD, CRIM1, CSNK1A1, CSRP1, CTNNA1, CTSA, CTSB, CTSD, CTTN, CYFIP1, DAG1, DAPK3, DBN1, DDX17, DIAPH1, DIAPH3, DICER1, DLC1, DPP7, DRAP1, DSTN, DUSP3, DYNC1H1, DYNC2I2, ECM1,
ECPAS, EEF1A1, EEF1G, EEF2, EFNB2, EHD1, EIF4A2, EIF5, ELOVL1, EMP1, EMP3, ENO2, ERLIN1, ESPL1, ESYT1, EXOC7, EZH2, EZR, FASN, FAT1, FGFR1, FLII, FLNB, FMNL3, FNDC3A,
FNIP1, FOSL1, FOXD1, FOXM1, FRMD6, FTH1, FTL, FURIN, FXYD5, G3BP2, GAK, GAPDH, GDI1, GEM, GFPT1, GIT2, GLIPR1, GNAI2, GNAS, GNB2, GNPDA1, GNS, GOLM1, GPAA1, GPAT4,
GRN, GTF3C1, H2AX, H2AZ1, H3-3A, HCFC1R1, HDLBP, HELZ2, HERC2, HGS, HGSNAT, HLA-A, HLA-C, HM13, HMGA2, HMGB2, HMOX1, HNRNPF, HP1BP3, HSF1, HSPA5, HSPB1, HTT, IGF2BP2, IGF2R,
ILK, IMPDH1, INPPL1, INTS1, IPO9, IQGAP3, IRAK1, ITGA5, ITGAV, ITPR3, JAK1, JPT1, JPT2, JUN, KCTD20, KHSRP, KIF1B, KIF1C, KIFC2, KLC1, KLF6, LAMC1, LAMP1, LASP1, LCP1,
LDLR, LGALS1, LMNB1, LONP1, LPCAT1, LPIN1, LRRC8A, LSS, M6PR, MACF1, MACROH2A1, MAP4, MAPK6, MAST2, MAZ, MCM4, MET, MGAT4B, MICAL2, MICALL1, MIF, MINK1, MKI67, MKNK2, MORF4L1,
MOV10, MPRIP, MROH1, MT-CO2, MT-CYB, MT-ND1, MT-ND3, MT-ND4, MT1E, MT1L, MT2A, MTATP6P1, MTCO1P40, MTND1P23, MTND4P12, MYADM, MYH9, MYL12A, MYL6, MYL9, MYO1C, MYO9B, MYOF, NABP1, NAV2,
NBL1, NCAPG2, NEU1, NFAT5, NIBAN2, NOTCH1, NPDC1, NPEPPS, NPLOC4, NPTN, NRBP1, NSD2, NUCB1, NUMA1, NUP210, NUP62, OSTM1, P4HB, PABPC1, PAFAH1B2, PAM, PARP4, PBX3, PCBP1, PCBP2,
PCLAF, PCNX4, PDIA4, PDIA6, PEA15, PEBP1, PFN1, PGRMC1, PHC2, PHLDA1, PI4KA, PICALM, PIEZO1, PKD1, PKM, PKN3, PLAU, PLCB3, PLCG1, PLCXD1, PLEC, PLEKHB2, PLOD1, PLP2, PLXNA1,
PNPLA6, POLE, POLR2A, PPDPF, PPP1R14B, PPP1R15A, PPP1R18, PPP1R3B, PPP2R1A, PRC1, PRKDC, PSAP, PSMD2, PTBP3, PTK2, PTK7, PTPN1, PTPRF, PTTG1IP, PYGB, RAB11FIP5, RAB13, RAB5B, RABL6, RAPGEF1,
RASA1, RASA2, RBBP4, RBM3, RCC2, RECQL4, RETREG2, RGS4, RHEB, RHOA, RHOB, RIC8A, RPA1, RPL13, RPL15, RPL18, RPL28, RPLP0, RPN2, RPS12, RPS15, RPS2, RPS28, RPS2P5, RRBP1,
RRM1, RRM2, RUSC1, S100A10, S100A11, S100A16, S100A6, SAPCD2, SCRIB, SDC1, SDCBP, SEC16A, SEC61A1, SELENON, SELENOT, SERP1, SERPINE1, SERPINH1, SFN, SFXN3, SH3BGRL3, SH3BP5L, SH3GLB2, SLC16A3, SLC25A24,
SLC25A3, SLC25A6, SLC27A4, SLC2A4RG, SLC31A1, SLC38A2, SLC39A1, SLC4A2, SLC4A7, SLC52A2, SLC75A1, SMARCA4, SMS, SMTN, SND1, SNX3, SOAT1, SORT1, SPAG9, SPCS3, SPTAN1, SPTBN1, SPTBN2, SREBF1, SREBF2,
SRRM2, SRSF2, SSH1, ST6GALNAC4, STAG2, STAT6, STMN1, STT3B, STX3, SYNE2, TACC1, TACC3, TAGLN, TAGLN2, TBC1D1, TBCD, TCF3, TEAD1, TELO2, TFDP1, TFRC, TGOLN2, TK1, TLE5, TLN1,
TMBIM6, TMEM165, TMEM245, TMEM259, TMSB10, TMSB4X, TNFAIP1, TONSL, TOP2A, TPD52L2, TPGS2, TPI1, TPM3, TPM4, TPP1, TRIP6, TRPC4AP, TTN, TTYH3, TUBB, TUBB3, TWF1, TXLNA, TYMS, UAP1,
UAP1L1, UBR4, UHRF1, VAT1, VCL, VMP1, WDFY2, WDR1, WDR6, WDR62, WEE1, WNK1, YWHAE, YWHAH, YWHAZ, ZEB1, ZFYVE26, ZNF367, ZNF672, ZYX

Down-regulated or lower (497):
ZMYND11, CCT5, CSNK2A2, MATR3, CCAR1, PHB1, ATPAF1, STIP1, KARS1, MT-ND5, PRDX1, RPL35, ITPRID2, PDPR, PNPT1, TXNRD1, DDX5, PPT2, TMEM123, MT-CO1, DNTTIP2, LYN, MRPS27, CHORDC1, RBM28,
CPNE1, SET, ENSA, C1QBP, TUBA1C, PSMD3, CPNE3, EIF4B, EIF5A, ATP6V1A, HSP90AB1, RACK1, UPP1, CPSF2, SFPQ, C9orf78, CNBP, ILF3, RPL24, PA2G4, MLLT6, ZNF629, RPS8, HSPA8, GDI2,
EIF4G2, RPS11, RPL23, PSMC1, PSMD1, EIF3M, GTF3C4, CCDC47, STRAP, XRCC6, ETF1, PTP4A2, RPL32, RPL36A, RARS1, CLNS1A, RBM39, FZD6, GTPBP4, MCL1, TXLNG, MT-ND2, TARS1, RAC1, MTPN,
MRPS16, UBE2K, LDHB, RPL3, POLR2K, DFFA, SERPINB8, HGH1, CSNK2A1, RPL31, SSBP1, IPO8, EIF3E, MTDH, EIF3H, DDX18, SMC3, MAD2L1, AKAP12, TIMP1, DDX6, RPS25, PCCB, CHMP2B, GLRX,
EIF2S3, CCNB1, RIMOC1, RPL7L1, ZNF146, TUBA4A, MDM2, PGD, SLC25A39, HMGA1, MAT2A, NOLC1, ARL2BP, EPRS1, ZNF655, MTIF2, VMA21, RPS18, TMED5, POLR2B, HNRNPA1, STOML2, ZMAT2, MGST1, BLTP2,
RPS13, BTF3, ATP5PB, NARS1, PRMT5, WDR3, CAND1, CACYBP, SNRPB2, RPL10A, KAT6A, ARPP19, SYNCRIP, NPM1, IQGAP1, NME1, ENO1, PNN, RPL9, RSL1D1, PRDX6, LARS1, AMPD2, ZNF37BP, EIF3A,
SLC5A6, UQCRQ, ARRB2, RPS17, BCCIP, RNF11, CDC123, NSUN2, SHMT2, HNRNPU, G0S2, COX5A, EFTUD2, ACIN1, UBE2W, MRPL3, PPA1, SNRPD2, SSR1, SLC7A2, SON, CCT3, STC1, NOL6, IPO7,
UBB, TOMM20, RAD23B, EGR1, PTGES3, ATP5F1A, NACA, ZNF664, MDN1, SF3B6, HSPE1, CDC50A, ILF2, TOMM34, GOT2, ANP32A, CCT4, MT-ATP6, EXOSC2, RTRAF, SETD7, UCK2, NUS1, GNG12, RUVBL1,
KRR1, PDAP1, RPL19, S100A2, HDGF, CDK12, RPL26, DNAJA1, RPS7, PSMB5, BAZ1B, KPNA4, MCFD2, NOP56, LTA4H, ACAT1, EIF3C, PSMD10, UBE2Q1, YME1L1, TARDBP, HSPA9, SSRP1, RPS20, PSMD6,
NOP58, SRSF1, MLEC, UBC, SEMA7A, MYC, ODC1, EIF2S1, NHP2, SRSF6, CACUL1, HSP90AA1, RC3H2, DDX21, AZIN1, DHX9, PAPOLA, HSP90B1, UBE3C, FAM241A, HNRNPR, HNRNPH1, MTRNR2L12, AIF1L, ZNF12,
CBX3, SHC1, DDX39B, CCT2, TMED10, AC010970, PTP4A1, GHITM, SLC35F2, SLC39A14, HIF1A, GPI, LAMB3, RPL6, HDAC3, FERMT1, SELENOI, ATP5F1B, EIF3I, RSL24D1, KDM1A, RPL7, ABCE1, RPL4, GNPNAT1,
MCMBP, SLC7A5, WDR43, EBNA1BP2, RPS4X, RPL23A, MT-CO3, DDX3X, EEF1A1P11, SNRPB, EWSR1, GART, RPS15A, PRMT1, RTN4, GUF1, EIF4A1, CAPRIN1, PGK1, SF3B2, HNRNPDL, RBMX, RPSA, HNRNPH3, EIF3B,
TAF15, STK4, PES1, CSE1L, IVD, MAP1LC3B, RP11-641D5, TCP1, PXN, NOC2L, DCAF13, YWHAQ, HK2, ATP6V1C1, AC013461, COPZ1, YWHAG, TRIM44, RPS23, SSB, PPP1CC, SINHCAF, RPS6, HNRNPA2B1, CCT7,
CCT6A, FBXW2, TUBA1B, HSPA1B, WARS1, U2SURP, KDM5C, SLAIN2, NASP, RPL27, NDUFB9, EEF1B2, LDHA, FKBP1A, MTAP, GFPT2, KIF5B, TUFM, FBL, ALDH9A1, BCLAF1, MRPL51, ZNF121, ABCF2, NAT10,
CTSL, RPL39, CSDE1, HSPD1, RPS10, SGMS2, PARP1, METAP2, CKAP2, AARS1, SOWAHC, USP28, RPS24, MRPL13, CCT8, ABLIM1, DDX10, APEX1, EPB41L2, TRIM28, MTCO1P12, XRCC5, RBM12, TOMM22, TASOR2,
UBE2G2, INTS13, ELL2, TSR1, RPS27A, ANAPC5, RPL21, PFKFB3, HUWE1, PGM2, MRPL42, SRSF3, TEX261, HDAC2, RPL30, FABP5P7, RPL10, UBA1, SEH1L, ATP5PO, EIF3G, DR1, NDUFA8, HMGB1, SF3B3,
RPL22L1, RPL11, SRP9, NUCLEOLIN, RLIM, FXR2, RPS3A, DYNC1LI2, OSBPL8, LYPLA1, UQCRB, RPL3P4, SNRPC, PRNP, SEPHS2, USP39, NAA15, HSPA4, HNRNPM, PSMA1, TFAM, HNRNPA3, GLUL, BEX3, CHD4,
PRELID3B, RPL12, ATP13A3, AGO2, PPIA, PEX5, RPL14, IARS1, AK2, TCTN3, RPL5, NAP1L1, ZNF37A, HNRNPK, RPL37, HNRNPD, C8orf33, GEMIN5, GNB1, LRRC58, DDI2, MTRNR2L8, KPNB1, SNAP23, CDC37,
LYAR, PAICS, DKC1, MMUT, SNRPD1, FKBP4, GNL3, TBL1XR1, FAM91A1, PAK2, EIF1AX, ZNF252P, MEA1, WDR75, TNFRSF10B, CAPZA1, NCKAP1, RPS3, CRLS1, FLNA, HAUS6, CDV3, FUBP1, PTMA, RPL7A,
ZNF266, RAB7A, DDX46, GLO1, ARL6IP1, ISG20L2, UTP20, HMGN2, RRM2B, PHB2, QSER1, EIF3D, ERGIC1, TMED7, ARHGAP11A, CLTC, PFAS, AHSA1, HIPK2, NAA50, RPL17, HNRNPC

Study: GSE68219
